Organism: Homo sapiens
Source: Enrichr library LINCS L1000 Chem Pert Consensus Sigs
Set type: genes differentially expressed after treatment with a drug or compound
Resource: https://maayanlab.cloud/sigcom-lincs/#/Download

Up-regulated or higher (244):
ABCA12, ABHD10, ABLIM1, ADGRF5, ADIRF, AHNAK, AHNAK2, AIDA, AKR1C3, ALOX5, ANKRD28, APOA2, APOL1, ARHGAP29, ARPC1A, ASPM, ATP10D, ATP6V1D, ATP8A1, BAZ2B, BIK, BIRC3, BLNK, BTBD3, C2CD2,
CASP10, CAV1, CAV2, CCL2, CCL8, CCNA2, CCR7, CD200, CD2AP, CD34, CD38, CD99, CDC20, CDK5R1, CDKN1C, CDKN2C, CDS1, CDSN, CELSR2, CENPF, CITED2, CLDN4, CLIC4, COL15A1, COL18A1,
COL4A2, COL7A1, COLEC12, COMMD3, COQ8A, CPM, CPVL, CSE1L, CTSZ, CXCL11, CXCL12, DAAM1, DCLK1, DEGS1, DIDO1, DLK1, DSG1, ECI2, EFNB2, EMC3, EPCAM, EPS15, ESR1, ESYT1, EXT1,
FAM171A1, FAP, FBN1, FBXL2, FGF13, FILIP1L, FKBP14, FLRT3, FUT8, FZD6, GAB2, GALC, GALNT11, GALNT12, GATA3, GBP1, GIMAP4, GIMAP6, GLIPR1, GMPR, GNG11, GNG12, GPR37, GREB1, GRIA2,
GUK1, GULP1, HBB, HEY2, HHEX, HLA-DOB, HMG20B, HPSE, IFI44L, IFT57, IGF1, IGFBP5, IMPA2, ITFG1, ITGA6, ITGAE, ITGB7, KCNS3, KDM5D, KIF15, KIF2C, KLF4, KLK8, KLRB1, KRT1,
KRT2, LANCL1, LDOC1, LEF1, LGR4, LPAR6, LXN, MAF, MALT1, MAMLD1, MAN1A2, MAN2A1, MAP7, MDFIC, MGST3, MNDA, MOCOS, MRPS16, MRPS2, MYBL1, MYO6, NAV3, NEFH, NID2, NMU,
NR3C1, NRP1, NT5DC2, NVL, P2RY14, P3H2, PALMD, PBK, PDGFC, PEA15, PIEZO1, PIK3C2B, PLA2G12A, PLAC8, PLAU, PLSCR3, PMEL, PMEPA1, PNMA1, POLB, POLE2, POLR2I, PPP3CA, PRAME, PRKCB,
PRSS3, PSD3, PSMD6, PTPRN2, PXMP2, QPCT, QSOX1, RARRES2, RDH11, RELN, RHOB, RNASET2, RNF220, ROR1, RPS6KA2, RTN1, RUFY3, RUVBL1, SCGB1D2, SEC62, SERPINA5, SERPINE2, SHTN1, SIDT2, SLAMF7,
SLC2A4RG, SLC35A1, SMARCA1, SMC2, SORD, SOX17, SPOCK1, SPON1, SPTAN1, SRGN, SRP72, STIMATE, STMN1, STMN2, TACC1, TACSTD2, TARBP1, TARP, TBC1D9, TBPL1, TDO2, TFF1, TFPI2, TGFBI, TGFBR2,
TKTL1, TM7SF2, TMEM131L, TNFRSF11B, TNFSF10, TPPP3, TPSAB1, TPSB2, TRIM44, TROAP, TSPAN7, UCHL1, VSNL1, WASHC4, WNT5A, ZHX2, ZNF302, ZNF586, ZNF83

Down-regulated or lower (248):
GNA11, CYP4B1, IMPA1, HMOX1, SLA, ITGB4, MMP10, TPM2, AKAP1, EIF5A, FCGBP, PPP1CA, MIA, CDKN2A, PLEKHB1, PRR4, NR4A1, STK10, SRD5A1, SPRR3, CDKN1B, ZNF160, SPATA20, TFCP2L1, MBP,
PUDP, SPINK1, SCD, SIK1, FABP7, FOXC1, JMJD6, SMC1A, TNFAIP2, CYCS, PRDX1, TXNDC9, RBM34, IRAK3, SULT1C2, EBNA1BP2, DDIT4, ATP1A1, MUC4, CEACAM7, NDRG2, NUSAP1, SUPV3L1, DMBT1, MICB,
PKM, STC2, SCGB1A1, AKAP12, CDK2AP2, CDKN1A, EIF2S3, IL1RN, PROM1, SCPEP1, MAFF, FABP5, ACOX1, SYNM, JAM2, TRIM29, NME1, KPNA2, PCOLCE2, KRT20, ACSL3, IFITM2, GEM, BPIFA1, VEZF1,
INSR, PTX3, PER1, EPB41L2, PABPC3, CXCL5, KRT14, MYH11, CD163, ID4, MYBPC1, ACTA2, IGLL1, FNDC3B, PFN2, SULT1A2, GLUL, TMX4, RBM3, KRT23, SMCO4, TP63, TOB1, ALOX5AP, ATF3,
RGL1, KIT, APOD, GPX2, CALCA, CADM1, NDNF, SOBP, GSPT2, HP, NPC1, CCND2, ENC1, FASN, BCAT1, S100A2, IL13RA2, HOXA5, IL17RB, F3, UQCRB, TCF7L1, TLK2, ADM, AREG,
PCNA, TAGLN, SNX7, CHEK1, MXRA7, PIP, HILPDA, AMPH, SERPINF1, ATP7B, MOXD1, VWA8, KRT19, RNF6, ADORA2B, MUC5B, SWAP70, PGAM1, SOD2, CARMIL1, GPRC5A, AUTS2, FN1, KRT17, ARMCX3,
COL9A3, EOGT, TIGAR, MAGEA6, RAB21, PLCB1, EGR2, DACH1, ACAT2, NARF, GSDME, NGRN, TCEAL2, GALNT14, WBP2, SEC14L1, CTSK, PHLDA1, HSPA6, MNAT1, MBOAT7, SOX9, GSTA1, SPRED2, SPRY4,
ALDH7A1, ZBTB16, PSCA, HSPA1A, DEPP1, PLEKHM1, PADI2, GOLIM4, NR4A2, IL32, GCNT3, EYA2, STATH, PIK3R1, CLDN8, AQP3, SCNN1B, GABRP, PTN, BCL6, SPRY2, NUP93, WEE1, FBXL12, UFM1,
NBEA, CHP1, VAT1, CD9, TF, FKBP5, EGR1, LTF, PFKFB3, SIX2, KRT13, MID1, TSPAN8, DDIT3, BAG3, FBXO11, HMGCS2, JPT1, CASP2, FXYD6, ATP8B1, CEACAM1, PRR13, STIP1, TLR2,
BPHL, VPS4B, KRT5, KRT15, CFD, BNIP2, RBBP4, CEACAM5, GPNMB, LILRA2, HOXC10, SAT1, CORO1A, MAGEA3, BID, PRKAR1A, LYPLA1, SLC4A4, PYGM, CSTA, FOXG1, DUSP1, PRPSAP1

Gene list: Quinisocaine
